# CPC017 SKB 24H-mg-132-10.0

Organism: Homo sapiens
Source: Enrichr library LINCS L1000 Chem Pert
Set type: genes differentially expressed after treatment with a drug or compound
Resource: https://clue.io/

Up-regulated or higher (48):
- ADAMTS8 (ADAM metallopeptidase with thrombospondin type 1 motif 8)
- ADRA1A (adrenoceptor alpha 1A)
- ALDOA (aldolase, fructose-bisphosphate A)
- ANXA2P1 (annexin A2 pseudogene 1)
- ANXA2P2 (annexin A2 pseudogene 2)
- AP2S1 (adaptor related protein complex 2 subunit sigma 1)
- BAX (BCL2 associated X, apoptosis regulator)
- BRS3 (bombesin receptor subtype 3)
- BSPRY (B-box and SPRY domain containing)
- CALD1 (caldesmon 1)
- CDC42 (cell division cycle 42)
- CLCNKB (chloride voltage-gated channel Kb)
- DICER1 (dicer 1, ribonuclease III)
- FN1 (fibronectin 1)
- FNBP1 (formin binding protein 1)
- FSCN1 (fascin actin-bundling protein 1)
- FUT9 (fucosyltransferase 9)
- GCAT (glycine C-acetyltransferase)
- GOLGA2 (golgin A2)
- GYG2 (glycogenin 2)
- HINT1 (histidine triad nucleotide binding protein 1)
- HSPH1 (heat shock protein family H (Hsp110) member 1)
- IGHM (immunoglobulin heavy constant mu)
- IMPG1 (interphotoreceptor matrix proteoglycan 1)
- KLK8 (kallikrein related peptidase 8)
- KPNA6 (karyopherin subunit alpha 6)
- LRTM1 (leucine rich repeat transmembrane protein 1)
- MAP3K4 (mitogen-activated protein kinase kinase kinase 4)
- MAT2A (methionine adenosyltransferase 2A)
- MDN1 (midasin AAA ATPase 1)
- MELK (maternal embryonic leucine zipper kinase)
- NFE2L2 (NFE2 like bZIP transcription factor 2)
- NPR1 (natriuretic peptide receptor 1)
- NREP (neuronal regeneration related protein)
- NUSAP1 (nucleolar and spindle associated protein 1)
- PHGDH (phosphoglycerate dehydrogenase)
- PPP2R5A (protein phosphatase 2 regulatory subunit B'alpha)
- PTMA (prothymosin alpha)
- PTPN1 (protein tyrosine phosphatase non-receptor type 1)
- RECK (reversion inducing cysteine rich protein with kazal motifs)
- SEC61A2 (SEC61 translocon subunit alpha 2)
- SNTB2 (syntrophin beta 2)
- TRAF5 (TNF receptor associated factor 5)
- UBE2C (ubiquitin conjugating enzyme E2 C)
- UBE3B (ubiquitin protein ligase E3B)
- ZNF365 (zinc finger protein 365)
- ZNF586 (zinc finger protein 586)
- ZZEF1 (zinc finger ZZ-type and EF-hand domain containing 1)

Down-regulated or lower (144):
CDKN2D, ALOX5AP, ASPH, CSNK2A1, EEF1D, ASAP3, CSGALNACT2, PLK1, HDGFL3, HLA-DQB2, DDAH1, CDH6, B9D2, CD3E, PPP4C, SDHAF3, SCARB1, ARFGAP1, IL22RA1, HSD17B11, C1orf115, ZNF783, CORT, ACAA2, YME1L1,
SNHG32, NOTCH2, POP4, PDE4DIP, HAX1, IFI44L, ADCY2, SHC1, JAK2, ZNF787, BLCAP, CNOT3, EPO, IFT122, FNDC3A, EAF2, AOX1, APRT, NAV2, BCLAF1, DNAL4, CNOT6, CDC14A, CRIPT, CTNNA1,
ADM, FOXG1, FRMPD4, AKT1, TBL1Y, ADGRE5, CTSS, PLXND1, GAPDH, COPZ1, PIGB, CLN3, NUP133, IKBKB, EMC9, DOCK6, SKP1, APOC4, ABCD3, RFX5, CRYGB, CORO1A, EGOT, DUSP22, ATG3,
CD53, ZNHIT6, CCDC25, CHD8, ENOPH1, CPNE6, NRIP1, EIF3M, STK10, FASTKD1, IKBKE, DNAJC6, DLC1, CREB1, IGFALS, CCHCR1, PHC1, IGF2R, HBB, H4C4, CXXC1, CCL5, ZNF821, SMYD3, CD55,
RAE1, GRM5, IDH3A, FGA, CUL4B, IGFBP1, AKT3, CPNE3, CMPK1, ZNHIT3, CYLD, CEBPD, CNOT8, ATXN7L1, EHMT1, ADO, ZNHIT2, CACNB1, CALM1, ZNF79, ATP8A1, EID1, ACTL7A, TEFM, ARHGEF16,
LINC00574, CD7, MUC1, DCAF6, FPR2, P2RY14, ISG20, CHD7, CRY2, ERLIN1, CYP3A4, PYGL, CSPG4, PRLH, ASGR2, KYAT3, RADX, BCR, CASKIN2
